Set: Trisomy 21 Primary Fibroblasts GSE55504
Species: Homo sapiens
Database: Enrichr library RNA-Seq Disease Gene and Drug Signatures from GEO
Study: GSE55504
Set type: genes differentially expressed between conditions of a GEO RNA-seq study
Resource: http://www.ncbi.nlm.nih.gov/geo/

Up-regulated or higher (496):
FHL3, FSTL1, TMEM237, TPM1, FBN1, FLNC, GPI, EFS, DBN1, DNMT1, EFNB2, NEK7, SHROOM3, S100A10, SMC2, POLD2, FBLN1, KCNK2, ZFPM2, LOXL1, EPB41L2, TRIB3, ADAMTS5, BAIAP2, SERPINF1,
CBR3, OSBPL3, BMPER, PLCE1, PDLIM7, ADAMTS10, MAMLD1, CLIC3, WNT9A, PRUNE2, OLFML2A, PFKP, ADARB1, SERPINH1, HMGN1, VASN, SMAD3, CCN5, RPS9, ARSB, PLXDC2, CFD, LRP1, B4GALT4, THY1,
ACKR3, SYT15, FST, PFN1, SKIL, SH3PXD2A, CNOT12, ITSN1, SNTA1, POFUT2, PKD1P5, CCDC8, PLK2, RP11-1212A22, GTF2H2B, B4GALT1, RARG, LIMK2, NFIX, TSC22D2, COL6A2, BTG3, SAMD11, ATP10A, U2AF1,
LGALS3, EDN1, ADD2, MARS1, EEF2K, IL10RB, FGF14, DIRAS1, CFAP298, APP, LRP4, ITGA11, PXDN, MFAP5, SNED1, AC138969, GOPC, MCM3AP, CD55, ATP5PF, RPL9, MASP1, PENK, MMP2, MMP12,
CLU, SLC7A5, TRAPPC10, CKB, DOP1B, HS6ST1, RALGPS2, C21orf58, TUBA1B, ACTB, SOD1, COL5A1, SORCS2, PSG4, VPS26C, PHACTR3, RRBP1, ASAP3, SYNJ1, FOSB, AUTS2, DPT, COLGALT1, GASK1B, FBN2,
DUSP10, DCN, MDFIC, URB1, FZD6, DYRK1A, ID2, BTG1, TNS1, TEK, RABGAP1, SVEP1, SIM2, HAPLN3, MORC3, VEGFA, SYNJ2, YARS1, SARS1, TIAM1, PDGFD, CDC42EP3, ABAT, LTN1, HLCS,
SPON2, GARS1, KRT7, METRNL, TACC1, COL11A1, LGR5, DPYSL3, PFKL, LMNB2, TMEM256-PLSCR3, ACTC1, TAGLN, MIS18A, COL1A2, ADCY7, AK1, VCAN, RPSA, GFUS, THBS4, CYGB, PHLPP1, SOX9, ZCCHC24,
CCT8, SLIT3, COMP, RNH1, RWDD2B, FRMD6, PLEC, LMCD1, FLG, FGF7, CAVIN1, IARS1, P4HA2, OLFML3, BRWD1, WNT2, CRHBP, LMOD1, CRIP1, RRP1, PPIC, TWSG1, EMP3, TSPAN2, PRG4,
PLPP1, DONSON, CHRM2, EHBP1, CNN2, COL5A3, RASA4, GUSB, FOS, GSTM3, HUNK, EMP1, HAS2, NYNRIN, NNMT, ABCC4, CDH6, GPC6, LAMB2, SGK1, RIPK4, PTGIS, EIF3C, ATP5PO, SGCD,
LAMA2, FAS, SSC5D, MED15, HOXB6, GPRC5B, HOXC4, GALNT5, PDGFRA, POGLUT3, ELN, TGFBI, ADRA2A, ALDH7A1, CBR1, TSPAN18, LMO7, HEPH, ZYX, SHMT2, ACLY, MICAL1, RELN, MYH3, NDUFV3,
FN1, C1QTNF3, PSG5, LUM, MYH9, CHTF18, TPM4, HCG4P5, SLX9, PI16, ASL, LURAP1L, IGF2, IL33R, SUMO3, ZNF598, EYA2, COL6A1, FSTL3, AHNAK, DNM1, ATP8B2, LMNA, EFEMP1, GABPA,
ADM2, PRELP, CSPG4, CCN4, USP16, PRMT2, LGR4, SIPA1L2, GART, PKD1P1, HOXB3, RHOA, TMEM119, PPP1R3C, OLFM2, NPIPA1, KNTC1, C1R, WSB1, ATF5, FLNA, ASNS, IQGAP3, OSBPL5, NRIP1,
IL11RA, SNRNP200, BHLHE40, COL16A1, SAMD9, PLPP3, FMOD, ACTA2, CSTB, ARL4D, RRP1B, HSD17B12, TTC3, CSF1, IFNGR2, LDLRAD4, IDH2, IL7R, SEMA3C, SCAF4, KLF7, CLEC3B, HSPG2, ANXA6, PKNOX1,
QPRT, TSPAN11, CBLB, LRRC3, NGEF, PDGFRB, APCDD1, CYP1B1, NRG1, OLFML2B, PTX3, C21orf91, RXRA, UAP1L1, RAPH1, SERPING1, WDFY1, CCDC80, CHAF1B, DIP2A, TMEM50B, PWP2, PRSS23, HAS1, RASA4B,
ALDH1L2, PCK2, ANK2, MSX1, GREM2, HOXB5, ISLR, KAZALD1, ITGBL1, LSS, ATG9A, FGFRL1, GSTM1, KRT34, RIMKLB, CRYZL1, MRPS6, SERPINB2, CSRP1, ATOH8, PCSK9, SEL1L3, ZNF521, GNG2, PRKCA,
TK1, NR1D1, NDRG1, FZD1, BACH1, PCNT, STC2, PTTG1IP, WASH5P, PSMG1, PTGDS, BOC, CRLF1, ADAMTS7, FKBP9, SPTAN1, PTGR1, JUP, AQP1, PCSK7, CTHRC1, SERPINE2, USP25, LIMS2, ADAMTS2,
CBS, PHLDB1, MFGE8, VAT1, ADAMTS1, TGFB1I1, PAXBP1, SHISAL1, SH2D4A, CDON, EML1, KCNQ5, UBE2G2, HOXC6, SON, GREB1L, CREB3L1, CSRP2, ATP1B1, SCARF2, HOXB2, PDLIM4, BACE2, TSHZ2, ARL4C,
PLAGL1, CFAP410, HMCN1, FAT4, GRAMD2B, RFTN1, PLCD1, NR4A1, ERG, HEG1, ATXN1, SYNE1, HOXC8, KLF4, AGPAT3, MYL9, TGFA, STMN2, SCARA3, RUNX1, ADGRA2, TIMP3, HAPLN1, UGDH, SNAI1,
PRPS1, ANGPTL2, SFRP4, TBC1D2, PALM, SPON1, LOC102724560, NR3C1, NREP, SWAP70, IFNAR1, TSC22D3, RP11-958N24, GANC, TUBB, HSPA13, TGFBR3, MN1, CXCL12, LOX, HOXB7, CPZ, SLC5A3, PRRX2, RDH10,
ACTG1, PSAT1, S1PR1, PCDH18, PCOLCE, GADD45B, ABC7-42404400C24, THBS3, GATD3, APOD, LOC102724594, EN1, ITPR3, EZR, KLF3, PHGDH, LACC1, PDXK, SACK1H, TPM2, H3-3B

Down-regulated or lower (496):
MAP2K3, WNT5A, TUBA1A, ATP6V0E1, ITPRIPL2, RPS3A, RPL13A, RTN4, HLA-C, CHPF2, UBC, PLOD2, SFRP2, RAI14, ITGA6, EEF1G, COL7A1, XYLT1, SRRM2, LTBP2, TM9SF3, EDIL3, GNAI2, MKX, MAGED1,
ENPP1, MGAT4B, NOTCH3, ARF4, LTBP1, HSP90AA1, MTRNR2L8, KRT14, TMEM47, FBLIM1, ARF1, MT-ND6, DSEL, ERBIN, CALM2, TMED10, LAMA4, ANPEP, CUL4B, APCDD1L, HSPA8, TNPO1, CORO1C, RPLP0, CERCAM,
RPLP1, GAPDH, MLEC, SSH1, USP53, EIF3A, COL8A1, PTPN11, PSMD2, THBS2, RGS4, HSP90AB1, IGFBP6, RPN1, MMP14, HMGA1, RIN2, ALDOA, RNF152, NID1, MT-ND4, PLIN3, PGAM1, EEF1A1, TNFRSF12A,
RPL17, SLC12A6, ID4, S100A4, TM4SF1, PKM, MXRA7, ASAP1, B2M, NME2, HNRNPC, CTSL, EPS8, MAP4K4, SSR3, CCND1, AKAP12, IVNS1ABP, NOTCH2, MTND2P28, KTN1, GPR176, CTNNA1, WWTR1, ITGA3,
RPL37A, H1-0, UHMK1, CEMIP, FLT1, IGFBP3, MACIR, PTGS1, WLS, PGK1, RANGAP1, ITPRID2, PRRC2B, SEMA5A, OAZ1, TPBG, SIRPA, PALLD, TFRC, EEF2, TRPV2, FTH1, JAG1, YWHAZ, PRNP,
CHPF, DYNC1H1, ENAH, GALNT10, YWHAQ, KDELR2, ACTR3, ATP2C1, MT2A, TMSB4X, ZFAND5, SEC22B, RPS16, SCUBE3, TRIP12, MET, FGF2, VIM, SEMA7A, ARHGAP35, GALNT2, PHACTR2, ATP2B4, S100A6, HSPB7,
MYO5A, COL15A1, STAT1, PAPSS2, DUSP1, ABI3BP, PODN, ID3, CCN2, PAMR1, DDAH1, DOCK5, BGN, CD44, SEC31A, SAT1, TIMP1, PLS3, TRNP1, SQSTM1, CERS2, GNS, TIPARP, DUSP4, PRDX1,
PCDHGC3, TLE5, MT-ND5, NRN1, NRP1, LRP10, CAV1, ANKRD1, UBB, ATP13A3, MT-ND2, RAB3B, MYO1C, CDK2AP1, HERC4, GRN, MYOF, COL12A1, NPR3, MMP3, COL4A1, ADAM12, LGALS1, YWHAG, COL18A1,
CYTH3, ZC3H7B, LAMB1, ANXA1, ITGA1, PPIA, MYO10, VEGFC, BSG, MICAL2, MACF1, ACADVL, AMOTL1, UBR4, MYO1D, SULF1, CTSB, RPL9P8, TENM3, ATP2A2, COL6A3, RPL27A, TMSB10, GNG11, ATXN10,
EPAS1, SCRN1, TIMP2, TFPI2, GLIPR1, SERPINE1, MBNL1, CAP1, ATP1B3, MYO1B, ACTN4, AGRN, GJA1, HLA-B, DDB1, RPS24, UCHL1, MORF4L2, SLC20A2, FAT1, MAP1A, MMP1, HSPA5, CD109, WNT5B,
NQO1, AP2M1, SLC7A11, RPL41, TXNRD1, PLOD1, ITGB1, EID1, DST, G3BP2, PEA15, HIPK2, IGFBP5, DKK3, RPL15, PAM, IL6ST, YWHAB, AFAP1, GNB1, SDF4, TNFRSF19, DDR2, ASPH, FBLN5,
RPL7, CALD1, ITGAV, ECE1, VCL, HLA-E, PABPC1, CD63, BLTP2, P4HB, MTRNR2L12, LOXL2, CKAP4, HSP90B1, SURF4, ARHGAP29, RCN1, SPARC, PSAP, AKR1B1, FKBP10, PVR, DDX3X, ITM2B, SH2B3,
SLC20A1, MGLL, ACTN1, HDLBP, QSOX1, SLC16A3, DNAJB4, PHLDA1, RGMB, MT-ND3, TNS3, COL3A1, GANAB, CDC50A, TUBA1C, FTL, DDX5, RPL19, RPL6, SHC1, MRC2, CTSZ, TGM2, TNFRSF10D, GREM1,
ACSL4, AHR, FHL1, ANXA2, FLRT2, CPXM2, MT-CO2, HNRNPK, NIBAN2, ALCAM, MT-CYB, LAPTM4A, FKBP1A, HTRA1, MOXD1, INHBA, EIF4G2, MXRA5, CLMP, SLC38A2, SPOCK1, SACS, EPG5, POSTN, NCKAP1,
MYLK, RPL4, PICALM, CTSD, STEAP3, SFRP1, AC010970, RAB31, PCDH10, OXTR, ENPP2, FGFR1, KPNB1, BZW1, CRTAP, PTPN14, SCARB2, SARAF, IGF2R, IL11, GNAS, PXN, PRDX6, COPB2, DKK1,
LAMC1, SPHK1, RND3, CCDC50, RHOC, IGFBP7, HLA-A, MME, RPS11, CAPRIN1, CSDE1, CRIM1, ATP5F1B, GLUL, GNG12, METTL9, FBLN2, ERGIC1, ID1, ATP1A1, CD68, MAGED2, CANX, LAMP1, MBOAT7,
MT-CO3, PDE4DIP, SMURF2, NTN4, DSP, MCFD2, PLXND1, TNFRSF11B, CD81, FURIN, KIAA1549L, LASP1, SERINC3, CDKN1A, TRIOBP, PAPPA, CEP170, CCT5, RPS6, PLAT, MTPN, ACAN, VCP, TMEM158, TGOLN2,
TNC, TMBIM6, PTMS, YWHAE, CDH11, SZRD1, YBX1, CRYAB, GAS6, AEBP1, PTGS2, STC1, CD59, SASH1, CALU, IQGAP1, YAP1, SPRY4, CAVIN3, COL4A2, EIF4A1, ARPC5, LRRC32, RCN3, CALM1,
MGST1, LDHA, CTTN, RPL28, CD151, MMP16, APLP2, GPC1, NDST1, ANTXR1, NT5E, ENG, RPL8, DCBLD2, NBL1, LRRC15, ANKH, PODXL, CPD, SERINC1, CITED2, PPFIBP1, MT-ND4L, FARP1, S100A16,
MT-ND1, TTYH3, PDLIM5, MXRA8, PCNX1, CLIC4, ADAM9, TPT1, MXD4, DAP, PTMA, MCL1, SERF2, ATP2B1, CLTC, SEC61A1, MT-CO1, IPO5, MEGF6, CDH13, ITGA2
